Gene set: Totaralolal
Species: Homo sapiens
Database: Enrichr library LINCS L1000 Chem Pert Consensus Sigs
Set type: genes differentially expressed after treatment with a drug or compound
Resource: https://maayanlab.cloud/sigcom-lincs/#/Download

Up-regulated or higher (246):
TBX3, LRP8, COX7A2, RRBP1, EFNB2, SRPX, PLCB3, RAD51, CHMP2A, ENO1, COL6A2, NUCB1, ITGA8, OLFM4, TOX, FXYD3, IDO1, RBM34, FBXL12, IDH3B, MAN1A2, NUP85, ESR1, TIE1, MACF1,
GREM1, JAG1, TOR1A, PSMF1, DNMBP, NID1, CRISPLD2, TXLNA, SUSD4, ZMIZ1, RGS5, HMGCS2, PAPSS1, FXYD6, ELMO1, PDIA3, PTX3, MT1F, DYRK1A, BTBD3, CUTC, CRELD2, SLC30A1, MMRN2, CYFIP2,
POLR2I, SV2A, ISG15, PTPN1, CHST7, ACTG2, SUSD5, DDAH1, ANXA1, EPN2, PRDX2, MPPED2, IL33R, NAXD, ARHGEF2, SFN, NDUFA3, TACSTD2, ANKRD27, TSLIG3A, PID1, TPM2, BMP2, MRPS16, COPS7A,
CDC7, MYH11, PPRC1, TAGLN2, SLCO4A1, SORBS3, CYP4B1, S100A10, FABP5, VPS28, AMIGO2, MICALL1, F2RL1, PLPP3, FOXF2, TGFA, U2AF1, PRPF3, KANK1, GOT2, LAD1, PKP1, KAZN, NCBP1, SPARCL1,
ORM1, CDKN1B, GNAS, ORC1, TEK, RHOB, MBOAT7, CSRP1, IFI44L, CNN1, ETS2, CTPS1, PSMC3IP, HMG20B, SLC25A15, PRKACB, KRT6A, CPA3, CASP2, OGFOD3, HES1, TENT5A, ALDH3B2, SST, CCNE2,
MSN, ADIRF, S100A2, CD302, FRZB, SLC19A1, DSG2, HMG20A, GPI, CADM1, ENPP4, GNAQ, KRT5, TRHDE, ZNF22, DESI2, MS4A3, CEBPD, MARCKSL1, CTSZ, RNASE1, PELI2, HBB, GRIA2, DPYSL3,
S100A6, VWF, DSTN, GPM6A, APLP2, SLC24A3, CAPNS1, LAMP1, TFPI, DUOX2, COG2, FZD6, CSDE1, USP7, ESRP1, PLAC8, AOC1, CDC42EP3, TSPAN7, ID4, FAM120A, SPRR3, PLPP1, HNRNPAB, INAVA,
TAGLN, KCNG1, PITPNB, CRHBP, PRG2, ALDOB, CLC, ID1, DNA2, SORBS2, MTMR11, HS3ST3A1, A2M, MPZL2, TEX261, ZNF586, ATP8A1, DACH1, MT1M, RAD23A, PLAAT1, LMOD1, PERP, KRT13, ARID4B,
TARP, TMX4, TEX10, S100P, FKBP11, GDF15, MGLL, NES, NCAM1, FOSL1, SSR4, ADH5, ERLIN1, RPS6KA2, CDC25B, SFTPA2, CTSW, SERPINB5, GRK5, MSX1, PTMA, VANGL1, PAK1, SLC27A3, CEP57,
CRISP3, GPM6B, LMNA, ZNF365, KCNJ16, CCDC86, TRPM4, SMTN, PARP8, PLCB1, SPARC, DKK3, CCNF, PLTP, CORO1C, SFTPD, KLHL9, UNC13B, FOXF1, FBXO11, CDC45

Down-regulated or lower (243):
ABCC3, ABHD6, ADGRG2, AIM2, AKR1C3, AKR7A2, AMPD3, ANOS1, ANXA2, APOC1, ARPP19, ASS1, ATG3, ATP6V1D, BASP1, BET1, BICC1, BIRC3, BLNK, C3, CA12, CCNB2, CCNG2, CCNL1, CCNO,
CD164, CD86, CDK19, CFB, CHI3L2, CHST15, CIAO3, CKS1B, CKS2, CLCN7, CLU, COBL, COL5A1, COX7A1, CPNE3, CRYAB, CSF1R, CX3CR1, CXCL10, CXCL13, CXCL2, CXCL5, CXCL8, CXCL9, CYB5A,
CYBB, CYP1B1, CYP21A2, CYP51A1, DCT, DIPK1A, DNAJB1, DNAJB9, DNTT, DTX4, DYRK3, EFNA5, EIF3E, ELOVL5, EMP3, ENPP1, EPB41L3, ETFA, EVI2A, F13A1, FADS1, FADS3, FCGBP, FYB1, FZD2,
GAS1, GBP1, GGH, GHR, GOLT1B, GSTA4, HACD1, HBP1, HIBCH, HMGB2, HMGCS1, HPGD, HSPA4L, HSPA6, HSPB8, HTATIP2, ID2, IDI1, IFNGR1, IFT57, IGLL1, IL18, IL32, IL6, INHBB,
INSIG1, IRF4, IRF8, IRS1, IRS2, KDM5A, KLF6, KLHL24, KMO, KRT7, KRT8, KRT81, L1CAM, LACTB2, LAT2, LCN2, LEF1, LPIN1, LTB, LTF, LXN, ME1, MLF1, MME, MNDA,
MORC4, MOXD1, MSMO1, MYBPC1, MYO5C, MYOM2, NAP1L1, NAT1, NCF2, NDUFA5, NEFM, NID2, NLRP2, NPIPB3, NPL, NPY, NRIP1, NT5DC2, NT5E, NUPR1, OAT, ODAM, OPN3, OPTN, OSBPL3,
PCLAF, PCNA, PDCD6, PEG10, PEG3, PFKFB3, PHYH, PIP, PLA2G2A, PLAAT4, PNMA2, PNMT, POLD4, PPL, PPP1CC, PSMC6, PSME2, PTGER3, PTGER4, PTGES, PTP4A3, PXDN, RAB11FIP1, RACGAP1, RARRES1,
RARRES2, RBKS, RELN, RGL1, RGS16, RIN2, RNASET2, RNH1, ROBO1, RORA, RSL24D1, S100A8, S100A9, SC5D, SCML1, SELENOF, SELENOP, SEMA3C, SERPINB9, SERPINF1, SGCE, SGK1, SINHCAF, SLC1A3, SLC2A3,
SLCO2B1, SLN, SMPX, SNAP23, SOD2, SPAG16, SPINK2, SPR, SRD5A1, SSX1, STAB1, STAG3, STEAP1, SULT1C2, SYBU, SYNGR2, TCEAL9, TDO2, TFRC, THBS2, TMEM45A, TOP2A, TRAM1, TREM2, TSPAN13,
TSPAN15, TSPAN8, TST, TUBA3D, TWF1, TWIST1, UBE2B, UBE3C, UGT2B28, VDR, WASHC4, WT1, WWC3, YPEL5, ZFHX4, ZMYND8, ZNF226, ZNF91
